Organism: Rattus norvegicus
Source: Enrichr library DrugMatrix
Set type: genes differentially expressed in rat or human cells and tissues after a compound
Resource: https://ntp.niehs.nih.gov/drugmatrix/

Up-regulated or higher (322):
Pdk4, Gpcpd1, Igfbp6, Fgl2, Dgat2, Txnip, Ybx3, Glul, Auh, Mrpl43, Cavin3, Bud31, Pmpca, Gpc1, Gbe1, Snrpel1, Suclg1, Atp1b1, Coa5, Rnf10, Tnni3, Gtf2h5, Psma5, Srsf5, Mfn1,
Ndufs6, Napa, Apoo, Cd36, Dnajb6, S100a9, Atp5f1a, Idh3g, Tacr1, Penk, Rpl6, Eif4ebp1, Klc1, Sod1, Dst, Lgals3, Tubb4b, Zdhhc4, Sorbs1, Enc1, Plaat3, Xirp1, Mdh1, Mrpl41, Fabp4,
Sult1a1, Adsl, Trnt1, Hspb6, Slc25a4, Mdh2, Lypla2, Cdc50a, Gadd45a, Lsm14a, Abra, Pola2, Nnt, Hnrnpf, Eef1g, Ptgr1, Cyp4b1, Mrpl54, Psenen, Crym, Rps17, Lypla1, Rbm3, Pde4dip, Id1,
Herpud1, Zfand6, Fkbp5, Tmem65, Ndufaf8, Lmcd1, Tsc22d3, Ifrd1, Coprs, Prdx1, Ivns1abp, Chmp5, Tmed2, Tcp1, Ppp1ca, Ctnnal1, Nsun2, Timm23, Depp1, Ctsl, Tpt1, Coq7, Wdr83os, Polr2c, Cd63,
Ccl6, Psmc5, Fh, Pgap6, Dnaja2, Hmgn1, Pdlim3, Ptpn11, Luc7l2, Decr1, Ap2m1, Gnb1, Klf9, Etfb, Atp5f1c, Amfr, Clp1, Zfp638, Cops4, Mgp, Rd3l, Vamp5, Cebpd, Park7, Kansl2,
Fam107a, Vdac2, Adamts1, Tle5, Ndufb7, Ctss, Dusp2, Tomm22, Tsen34, Tcea3, Pdp1, Hibadh, Mypn, Fyttd1, RGD1561181, Jade1, Calm3, Itgb1, Ppp1cb, Gpihbp1, Fam162a, Tsc22d1, Gstp1, Use1, Ppp2ca,
Lamtor2, Acox1, Rgs5, Arrdc2, Atp5mc1, LOC690109, Zfp36, Bfar, Wdr77, Npm1, Ppm1b, Anp32e, Ndufa10l1, Ndufb11, Rapgef5, Cox17, Eif5, Pln, Arl8b, Gfpt2, Cox8b, Fundc1, Rps15, Echs1, Rpl21,
C1qbp, Thada, LOC120101643, Uqcc2, Tmem252, Ube2b, Cct2, Emc3, Tcp11l2, Fmc1, Tnfrsf12a, Prodh1, Csrp3, Tmem256, Ephx2, Psma2, Rpl10a, Phb2, Hadhb, Ldhb, Rpl35a, F3, Palm2akap2, Uqcrh, Psma6,
Rbm8a, Commd8, Hnrnpk, Lyz2, Bri3, Hmga2, Bzw2, Ywhae, Usp2, Bpnt1, Ndufa3, C1qc, Armc10, Pla2g4a, Myl3, Ndufs2, Nr0b2, Oas1k, Ndufa5, Stat3, Tspan3, Pcbp1, Nme2, Rps8, Irf7,
Hbs1l, Pnpla2, Pfdn2, Atp6v0b, Cr1l, Hmox1, RT1-DMb, Ldaf1, Sertad1, Mcl1, Sub1, LOC494529, Cisd1, Snrpb, Srgn, Cryab, Sfr1, Dab2ip, Mrpl16, Adam15, Bag3, Ramp2, Anapc11, Arl2bp, Rps7-ps20,
Retreg1, Spsb1, Eif3g, Nr1d2, Rpl32, Itm2c, Adamts9, RT1-Da, Pccb, Ybx1, Hspb7, Rhoa, Aqp7, Eef1b2, Acat1, Zfp36l2, Rps5, Tmem147, Rpl23, Rheb, Lrg1, Aldh6a1, Tmem126a, Tomm20, Stard7,
Psmb4, Stmp1, Pxmp2, Rps3a, Rnase4, Mmp14, Hsd17b10, C1qb, Rps20, HIAT1, Terf2ip, Gda, Rock2, Cyb5b, Ddit4l, Mrps28, Arl6ip5, Slc25a30, Atp5po, Ddx50, Xdh, Micos10, Rps11, Bzw1, Slc25a20,
Trim63, Cdc42, Rraga, Atp6v1f, Ece1, Rpl39, Psma1, Atf3, Sesn1, Ddc, Mxd4, Eif3h, Fhl1, Wbp1l, Ndrg1, Cdk11bl1, Ttc7b, Jam2, Nexn, Chpt1, Hprt1, Acaa2

Down-regulated or lower (278):
Abcf1, Abi3bp, Acadl, Acadm, Acads, Acta1, Actl6a, Ahdc1, Akr1a1, Akr1b1, Akt1, Akt2, Alas1, Alas2, Alpk3, Ank2, Aoc3, Araf, Arhgap21, Armcx3, Atp5f1d, Atp5mc3, Babam2, Banf1, Bckdhb,
Bmal1, Bsg, Btbd1, C20h6orf136, Casq1, Casq2, Cav1, Cavin1, Cavin2, Cbx6, Ccdc141, Ccdc80, Ccng1, Ccnl1, Cd74, Cfap20, Cfl1, Chchd3, Chd4, Chst10, Ciapin1, Ckm, Clic2, Col4a1, Col4a5,
Col5a1, Col5a3, Col6a1, Col6a3, Copa, Copb2, Cope, Cox7b, Cpt2, Crat, Ctbp1, Cul3, Cxxc5, Dctn5, Dennd2b, Dennd5a, Dhrs11, Dlat, Dlc1, Dnaaf9, Dnpep, Doc2g, Dsp, Dusp3, Dyrk2,
Eef2, Egln1, Ehd2, Ehd4, Eln, Enpep, Faap24, Fam98b, Fblim1, Fbln5, Fbxw5, Fhl2, Fos, Fth1, Fyco1, G0s2, Ghdc, Gja1, Glod5, Gpn1, Gpx3, Guk1, Gypc, Hacd1, Hadh,
Hand1, Hcfc1r1, Hfe, Hhatl, Hk1, Hltf, Hnrnpm, Hopx, Hrc, Hrg, Hspa5, Hspa8, Hspb8, Ibsp, Igfbp5, Immt, Inpp5a, Kcnt1, Kdelr1, Kdelr2, Kiaa1191, Pnp, Kmt2b, Kmt5a, Lamtor1,
Ldb3, Ldha, Ldhal1, Lhfpl6, Lix1l, Lmod2, LOC100125365, LOC100910973, Loxl1, Lrrc4b, Ltbp4, Macrod1, Mag, Maged2, Man1c1, Map1a, Marcks, Mavs, Mef2a, Miga2, Mims1, Mknk1, Mlip, Mmp15, Mmp2,
Mpst, Mrpl52, Mrps24, Mrps9, Myadm, Mybpc3, Myh9, Nap1l4, Ndrg4, Ndufb5, Ndufb8, Ndufs7, Nedd4, Nfib, Niban2, Nid2, Nlgn2, Nptxr, Nrep, Nudt18, Nudt4, Obscn, Oxa1l, P4hb, Pabir1,
Pcolce, Pcsk6, Pdia3, Pecr, Pgam1, Pgk1, Phldb1, Pitpnb, Pkdcc, Pklr, Pla2g5, Plat, Plec, Plpp3, Plpp7, Plxnd1, Pmm2, Pmp22, Pnrc1, Poglut3, Popdc2, Postn, Ppif, Ppp1r18, Ppp1r9b,
Ppp2r1b, Prph, Psmb3, Psmb7, Psme1, Ptgis, Ptp4a3, Pum2, Rab3a, Raly, Rere, Retsat, RGD1561117, Rhoc, Rhot1, Rpl10, Rps19, Rtl8a, Samm50, Schip1, Scn7a, Sdhb, Sdhd, Selenof, Selenop,
Serpinh1, Sert1, Sh3bgr, Shank3, Slain2, Slc12a7, Slc25a3, Slc48a1, Slc4a3, Sln, Smad5, Smpd1, Smtn, Snn, Snx33, Sorbs2, Sparc, Sparcl1, Spink8, Sptbn1, St6galnac2, Strn4, Stx17, Sulf2, Tarbp2,
Tcf4, Tfam, Tfrc, Tln1, Tmem134, Tmem14c, Tmem223, Tmem38a, Tmem41a, Tmem50b, Tns1, Tpm1, Tppp3, Trak2, Trim28, Trim35, Tspan12, Tuba1b, Txn1, Ubr5, Ucp2, Uqcrc2, Vdac3, Wipf1, Wsb2,
Ywhah, Zeb1, Zfp36l1

Set: Rolipram-75 mg/kg in CMC-Rat-Heart-5d
